Organism: Homo sapiens
Source: Harmonizome dataset Carcinogenome Chemical Perturbation Carcinogenicity Signatures
Set type: small molecule perturbation
Association: gene-small molecule perturbation associations by differential expression of gene following small molecule perturbation
Measurement: gene expression by L1000 assay

Increased expression (41):
MINDY1, MAMLD1, CHMP6, PRR15L, EGF, RRS1, GPER1, PLSCR1, CD40, ADAT1, RAB31, EVL, TIPARP, JADE2, GPATCH8, CCNF, CHEK2, KIF18B, KIF20A, CHN1, PMM2, ADH5, CORO1A, EHHADH, CYREN,
SULT1C4, HSPA4L, MAGEA4, IRAK3, CD163L1, PDZK1, TBP, GNA15, MYOM2, CCNJ, ELANE, NOC2L, UBA5, GSTZ1, NR1H4, IKZF1

Decreased expression (43):
- GNAS (GNAS complex locus)
- CD320 (CD320 molecule)
- ISOC1 (isochorismatase domain containing 1)
- LDHD (lactate dehydrogenase D)
- MRPS2 (mitochondrial ribosomal protein S2)
- ZNF586 (zinc finger protein 586)
- SMNDC1 (survival motor neuron domain containing 1)
- ITFG1 (integrin alpha FG-GAP repeat containing 1)
- CCNB2 (cyclin B2)
- SLC35F2 (solute carrier family 35 member F2)
- MTA1 (metastasis associated 1)
- NGRN (neugrin, neurite outgrowth associated)
- OXA1L (OXA1L mitochondrial inner membrane insertase)
- DDX3Y (DEAD-box helicase 3 Y-linked)
- FBXL12 (F-box and leucine rich repeat protein 12)
- SESN1 (sestrin 1)
- ZNF606 (zinc finger protein 606)
- CDC25B (cell division cycle 25B)
- PAEP (progestagen associated endometrial protein)
- GOLGA7 (golgin A7)
- RGS2 (regulator of G protein signaling 2)
- CASP7 (caspase 7)
- CCNB1 (cyclin B1)
- NRIP1 (nuclear receptor interacting protein 1)
- PSMD10 (proteasome 26S subunit, non-ATPase 10)
- CARMIL1 (capping protein regulator and myosin 1 linker 1)
- ZNF419 (zinc finger protein 419)
- ATP5F1E (ATP synthase F1 subunit epsilon)
- LGI1 (leucine rich glioma inactivated 1)
- ZNF134 (zinc finger protein 134)
- POMZP3 (POM121 and ZP3 fusion)
- PABPC3 (poly(A) binding protein cytoplasmic 3)
- SCNN1B (sodium channel epithelial 1 subunit beta)
- ZNF211 (zinc finger protein 211)
- ST6GALNAC4 (ST6 N-acetylgalactosaminide alpha-2,6-sialyltransferase 4)
- PEG10 (paternally expressed 10)
- ATP9A (ATPase phospholipid transporting 9A)
- ABR (ABR activator of RhoGEF and GTPase)
- SLCO1B3 (solute carrier organic anion transporter family member 1B3)
- COX5A (cytochrome c oxidase subunit 5A)
- CCR3 (C-C motif chemokine receptor 3)
- FXYD7 (FXYD domain containing ion transport regulator 7)
- GTF2A1 (general transcription factor IIA subunit 1)

Gene set: CRCGN008_HEPG2_24H:I08
1,1-dibutyl-2-oxohydrazine 10.74 um perturbation at 24 h in HEPG2 (Carcinogenome)
